# SRC knockdown 96h HA1E

Organism: Homo sapiens
Source: Enrichr library L1000 Kinase and GPCR Perturbations
Set type: genes differentially expressed after knockdown, knockout, mutation or overexpression of the named gene
Resource: https://clue.io/

Up-regulated or higher (300):
AAK1, ABHD8, ABT1, ACKR5, ACOT11, ACSBG1, ACVR2A, AKAP5, ALDH5A1, ALOXE3, AMOT, AMPD3, ANKLE2, AOC2, AP3S2, ARNT, ASMTL-AS1, ATG13, ATG4B, ATXN2L, ATXN3, B3GALT1, B3GALT5, BLCAP, BMP8B,
BRINP2, BTF3, BTN2A3P, C13ORF41, C2orf42, C5AR2, CACNA1S, CBX2, CCDC85C, CCDC93, CCL25, CCT8, CDK5R1, CHRNB4, CIAO1, CIB2, CLK3, COIL, CRY2, CSTA, CTC1, CUL3, CUL7, CXXC1, CYP11B2,
DAGLA, DBH, DDB2, DDX49, DGCR8, DGKA, DHX8, DLX4, DNAJA3, DOCK5, DOHH, DSC3, DUSP21, DYNC2LI1, EDRF1, ELOC, EPN3, ESS2, EVX1, EXOC7, FABP2, FAM120C, FAS, FBXL18, FDXR,
FEM1B, FGFR2, FKBP8, FLJ42627, FOXN1, FOXO4, GABARAPL3, GJB5, GOLGA8A, GOLGB1, GPR137, GPR15, GPR45, GRIA3, GRK1, GRM8, GRTP1, GSDMB, HAUS5, HCG4, HDLBP, HERC2P3, HIP1R, HOXD9, HSF1,
HSPBAP1, HTR2A, IFNA2, IFNA21, IL10, IL1A, IL23A, IL2RA, INPP1, IRS4, IRX4, IST1, KDM4A, KHDC4, KIAA0040, KIR2DL4, KIT, KNL1, KPTN, KRT36, KRT84, KRTAP4-7, LAMA3, LANCL2, LCMT2,
LDLRAD4, LETM1, LIN37, LINC02249, LINC03124, LOC100129361, LOC284244, LOC441601, LRRC1, LUZP2, MAPK11, MAPKBP1, MC1R, MCF2, MDM2, MED9, MPP2, MSI1, MTF1, MTMR10, MUC6, MVB12B, MYBBP1A, MYL10, MYO5A,
NBR2, NCAPH2, NCDN, NCOA3, NEUROG3, NFKB2, NFRKB, NOS1AP, NR5A1, NRDE2, NTRK2, NUP160, NUP50, NXF1, OR10C1, OR12D2, OR2B6, P2RX2, PACC1, PCDH1, PCGF1, PDE6D, PDK2, PDZD7, PI4KB,
PIDD1, PIK3R2, PIN4, PLEKHH3, PLK3, PLPBP, PNMT, PNPLA2, POLR2A, PPP4R4, PRKCQ, PTH1R, RABEP2, RALGAPB, RALGDS, RAPGEFL1, RBM19, RBM34, RBM48, REEP2, RGS12, RGS6, RIPK4, RLBP1, RNF123,
RNF25, RNF40, RORB, RPL13, RPL23A, RPL27, RPL39, RPL3L, RPL41, RPLP0, RPLP1, RPS10, RPS15, RPS18, RPS19, RPS23, RPS24, RPS27A, RPS4X, RRN3P1, RTF1, SAGE1, SCAND2P, SCAPER, SEMA7A,
SENP5, SETD4, SH2D3A, SIKE1, SIRT3, SLC12A4, SLC12A6, SLC18A3, SLC19A4P, SLC2A4, SLC49A3, SLC5A4, SLC6A11, SLC6A2, SLCO1A2, SNRNP35, SNX1, SPATA2, SRP14, SRRT, SSH3, STAM2, STK25, SUPT7L, TAF11,
TAF7L, TAOK2, TAT, TBC1D13, TBC1D29P, TBCCD1, TBX10, TCFL5, TFIP11, THAP4, TKFC, TNFRSF25, TNFRSF4, TNS4, TP63, TPT1, TRIM26, TRIM29, TRIM62, TRPC7, TTI2, TUBGCP4, UBC, UBE2D1, UBR2,
UCN, URB1, USP39, VPS53, WDR59, WDTC1, ZBTB40, ZBTB6, ZC3H12A, ZHX3, ZKSCAN4, ZNF10, ZNF14, ZNF184, ZNF219, ZNF222, ZNF235, ZNF335, ZNF384, ZNF529, ZNF571, ZNF668, ZNF764, ZNF79, ZSCAN31

Down-regulated or lower (300):
UBA6, ERCC6L, KIF18A, BAZ1B, NCAPG, FOXP3, ANKMY1, WAPL, INO80D, VCPIP1, POLR1E, SLCO5A1, SLC22A14, ADGB, IL11, GUCY1B2, HFE, KRT8P12, PLK4, GFRA3, GALK1, FGF6, CDC25C, GABRR2, AFF1,
TMED10, H2BC14, GMEB1, TRPM8, DHRS12, POLD3, PRDM16, KLF12, CACNA1A, SMC4, EYA3, SNTB1, HNRNPUL2, KLHL22, BIRC5, SUGP2, TUBA3C, FOXL1, PCDHA5, CALM1, SCGB2A1, UCP3, CPLX2, RRP8, MTHFR,
RPS4Y1, ENTPD2, ALLC, CHTOP, ACADVL, CCIN, VWA1, PTGDR, HRH3, DOK4, UBOX5, PZP, RPL10, DEPDC1, MTMR12, CENPO, NCAPH, PHF24, UBP1, SCN7A, PPP4R2, SGCB, ZP2, FGF3, OR7A17,
RDH8, LRIG1, U2AF2, H2AC4, DIO3, H2BC3, CEP112, ATXN7L1, CTNNA1, CHRM4, MTNAP1, AP1B1, GRAP2, BMP8A, MUC5AC, HDAC3, GUCA1B, OARD1, XYLB, BUB1, USP24, NR1I3, MGAT5, AURKA, IFNA6,
SKIC3, RYR2, GABRA6, H4C13, DRICH1, KIF11, FOXA2, DPF3, HNF1A, NDST4, PCDHGA3, CTNNA2, CDC20, MSH3, NFX1, WSCD2, H6PD, RNF8, NACA2, TUBA4B, TOP3A, PHF2, NCKIPSD, FAM76A, KCNIP2,
HNRNPDL, NPAS3, EXOG, SLC35A3, RAPGEF2, KIF24, OBP2A, RBMS2, GNG3, CRACDL, ITSN1, TSR3, CINP, SUV39H2, ZNF174, ARHGAP5, AVL9, NF2, EIF2B3, ARHGAP26, PYGO1, PCDHB17P, NCBP1, POTEKP, HJURP,
NEIL3, AZGP1P1, PTPRN, H4C2, MAPK14, SIPA1L1, SNTB2, PISD, ORC5, FAM66D, TBL1Y, PCDHA2, STOML1, GGA3, KSR1, PSMC3IP, FANCA, CNNM1, EBF2, AGFG2, SMPD1, KCNK7, RNF138, CENPI, H1-6,
NKX6-1, KNOP1, EN2, PAX9, ASPM, VIM, INS, SLC39A9, PARK7, RXFP3, RRP1B, RCAN3, SEC14L3, H2AC15, PTBP3, MAP1A, MIA2, NIN, LPAL2, PTCH1, TBCD, RANBP1, COTL1, CLDN9, ATP6V0A2,
KMT2D, CLPS, PKN2, KIF15, STEAP1, PCMT1, STX2, PIGO, SCN5A, HTR1D, MRPL20, PNLIP, MTMR3, CCN1, SFT2D2, PARP1, CD8B, CNTLN, IGH, DNAJC10, GEMIN2, COMMD10, TEX28, UBE2D2, CCDC82,
TGFB2, TRDMT1, AFG2B, VAPB, SIPA1, LOC100506571, LOC100129250, YY2, ARSL, MELTF, HSPA12A, CCNA2, CHCHD3, BCL9, DCLRE1B, PTTG3P, SHANK2, ANXA2P1, TUB, SHBG, MRPL58, GPR6, CBLB, MAP3K13, TRMT9B,
BRCC3, PRKCA, PCDHA9, CYP2A7P1, RPL5, HNRNPD, RPL10L, ZNF197, PVR, RHEB, H3C3, IQGAP1, TRAIP, SLC35D2, RTCA, AMBN, RPL23AP53, SYDE1, TADA2A, RGS11, KDM3B, ADRB1, THAP3, ZMAT5, TSEN2,
DPH5, BRCA2, TAAR5, TPM1, NRXN3, GTF2A1, CEP250, SFRP5, MATCAP2, IAPP, ARL3, NUMB, HOXC5, PRODH2, TTC12, ELAVL1, LIMD1, ICMT, PHTF1, LRP8, ADGRE3, PDX1, NOL10, RERE, KCNC3
